# BRD-K88573743_A443654_MDAMB231_24_h_1.11_um

Organism: Homo sapiens
Source: Harmonizome dataset LINCS L1000 CMAP Signatures of Differentially Expressed Genes for Small Molecules
Set type: small molecule perturbation
Association: gene-small molecule associations by differential expression of gene following small molecule perturbation
Measurement: gene expression by L1000 assay

Increased expression (73):
STC2 SSR4 RPL37A RNMT PRDM2 SCG5 CETN2 ATF3 MAFB MUC16 MN1 ASS1 QPRT CLDN10 IL1RN GPM6B GPNMB PTGS1 SQLE NKX2-2 GOLGA8A A2M SPON1 NACA BHLHE41
EPB41L3 MXRA5 SERPING1 FN1 RGCC KLHL24 VWF SERPINF1 RADX RBP4 TUBB2A KLHL21 PRELP SELENOP GLUL SFRP4 NEFL GUCY1A1 FBXL12 MAPT ALDOC EGR2 SSPN XIST ENPP2
PMAIP1 MMP3 SULF1 ARID5B HMGN5 SERPINB2 LGALS3 WT1 1060P11.3 DYRK2 GADD45B POLR2L PPP1R16B ADO AGT ADH1B RSL1D1 USPL1 CHERP FAM110B NID1 AMPH GUCY1B1

Decreased expression (64):
ADAM10, ADRB2, ALCAM, AMIGO2, APOBEC3B, ATP1B1, AURKA, BLMH, BLVRA, BNIP3, BST2, CASK, CCNA2, CCNB2, CEACAM6, CIRBP, CLCN3, COTL1, CSGALNACT1, DLGAP5, DUSP6, ELAVL1, FZD7, G3BP1, GSTA4,
GTF2A2, HPF1, IGFBP4, JADE2, KIF20A, LBR, MAB21L2, MAP4K4, MYO10, NEK7, NUP37, ODC1, P3H2, PAPOLA, PCNA, POLE2, PSMB8, PSMG1, PSPH, PTP4A1, RAD23B, RARRES1, RASA1, RGS13, RPS11,
SLC16A3, SMAGP, SPP1, TBC1D4, TMPO, TOP2A, TSC22D1, TXNRD1, UGCG, UNG, USP7, WDTC1, WWTR1, XPO1
